# A549 CIMETIDINE 1ΜM 24H

Organism: Homo sapiens
Source: Enrichr library Sciplex Drug Perturbation Signatures 2025
Set type: genes differentially expressed after treatment with a drug or compound
Resource: https://jaspar.elixir.no/

Up-regulated or higher (500):
XPO6, PTPN3, BTBD1, USP48, PTPN11, GAPDH, MICAL3, TMSB10, UBE2K, PSMD7, IGF2BP1, GRIN2B, CHMP2B, HSP90AA1, MAP3K21, TNPO3, CSNK1G1, ASXL2, CAVIN1, RPS6, MAPK14, RPLP0, RPS27L, KRT18, PDE3A,
MIOS, PCMT1, EPB41, BRIP1, RIPK2, SLC19A1, COQ8B, PRPF40A, SLC4A7, CDR2, SCAMP2, WAPL, KIF5B, PIP4K2B, SNX1, ARHGAP21, LOC112694756, SEPTIN9, SMG1, FAT1, ACAP2, MEF2D, KIAA0930, HEATR1, RGS20,
BTBD9, TGIF1, PLPP1, PDE1C, PHLDA3, CPSF6, COMMD10, LARP1, RPL19, NDUFV3, RHOC, SFT2D2, CEMIP2, ZNF335, KRT8, MKLN1, RPRD1B, RHEB, CDK17, TLE1, PEMT, GALNT14, FBXW7, WWC1, TRIP11,
MBNL1, TM9SF3, ARMC7, ELL2, BABAM2, CELF1, RBM20, TCF20, STRN, FAM13B, IGFBP7, TUBB4B, BRCC3, SLC33A1, MPHOSPH10, ORC4, TPD52L1, NCOA3, ZC3H3, ASPH, HM13, ITGA2, CADM1, SSRP1, MAGT1,
CORO1C, SLC3A2, HNRNPF, PM20D1, CAMKMT, GABRB3, RC3H1, RO60, ITGAV, MYDGF, TEAD1, ARPC5, L3MBTL2, TASOR2, PLEKHA6, TOB1, CA5B, EIF4G3, TIMELESS, ROCK2, ANAPC10, FBXO16, PPP4R3B, SCFD2, GPR107,
SLTM, SLC44A1, LMO7, ZFP36L1, NKTR, SPG7, ZZEF1, ANKH, FTO, SLC7A6, VPS72, BBS9, MINK1, TMEM230, CLINT1, MRTFA, UBAP2, BCAP31, GALNT15, RERE, STK4, CDC42SE2, HNRNPM, CNTNAP3, CCNT2,
SESN2, CNOT4, RBMS2, TRAM1, SNRNP40, S100A4, NCOR1, COBLL1, YBX3, TMF1, RABEP1, DST, MARCHF4, NAT8, CPNE4, CCND1, TRIOBP, TGFBR2, MAN2C1, ABCG2, NFIA, TNS3, VKORC1L1, DCP1A, L2HGDH,
PSMD8, DENR, RPL38, SETD2, NAV3, B3GNT2, PSMD2, EYA4, GRB2, ALCAM, HUWE1, SLC7A11, CHD1, SKIC3, SAMD4A, GON4L, NUP62, FKBP14, FTH1, BAZ2B, ANXA2, EML1, GNAI1, SMAD3, HSD17B11,
AUH, EFR3A, POU2F1, PCNX1, RBM19, PNN, PA2G4, NR3C1, CD24, KDM6A, PPA1, AHNAK2, TBK1, PDIA6, HNF4G, CEP350, NACC2, KANSL1, RPL8, TSPAN4, STT3B, RAB35, CUEDC1, NRG1, CLTA,
BCCIP, NAA15, UBN2, EIF5AL1, ST3GAL5, PIGF, RPL5, EIF3A, MTCL1, ACTG1, GXYLT1, ZC3H13, RAB31, SLC38A1, SLC9A7, PKM, NRCAM, PUM2, IQCJ-SCHIP1, PCNX2, PLK2, MIA2, EXT1, BOP1, HSP90AB1,
RSL1D1, ALG3, PUM1, RRM2B, MPRIP, PAPPA, CUL3, MAP7, SART1, AUP1, TXNL4A, CCDC97, CRIM1, EIF3K, DESI2, FUS, TUBA1B, BBX, PFKP, CAPN2, KBTBD6, VAV2, SEL1L, DCBLD2, ACBD3,
SCAMP3, INHBB, EPAS1, CRTC1, RHOA, APOO, AGFG1, H2AC6, VPS35L, NDUFS6, BIRC6, ASAP1, ZBTB35, NUMB, RAPGEF2, SH3D19, SUPT5H, PARP16, PBX1, ANKRD11, SOS1, NR6A1, CRY1, KDM2A, LGALS3BP,
ENO1, SET, RSBN1L, SIPA1L3, TNFRSF10B, FAM193A, ABTB2, TYW1B, ZSWIM6, NFKB1, ESF1, RPL23A, PEAK1, WDPCP, FYB1, COPA, UBE2H, CHD4, RNASE12, STAT3, MORC4, PRAG1, RNF103-CHMP3, SLC25A3, MCTP1,
SAMD1, CCT3, OSBPL3, RAB10, PPM1G, FBXO22, CDPF1, NFAT5, ARHGAP12, ANXA1, CCNI, NCKAP1, CASK, PPFIA1, DLG1, S100A6, NUP88, NUDC, MACF1, NUDT5, GAK, SMARCC1, EEF2, RASSF8, MAP3K12,
VOPP1, SPRED2, AFTPH, RNF44, PTPRM, RBM15, SND1, TCF7L2, TAF1D, UBAP2L, RNGTT, ACTN4, SIK3, TTC17, CTDSP1, ETNK1, CFH, FRK, TNFRSF21, QSER1, USP40, AP1G1, ADGRA3, FANCC, REV3L,
NEK6, ZMYM4, MRPS5, UCHL1, CCNT1, RPL31, YAP1, REEP5, TRIO, UBL4A, MLLT3, EPM2AIP1, RIC1, EREG, HKDC1, ECPAS, S100A11, AP2S1, PRKD2, UBA1, DNAJC22, PLEC, ASB8, MDM2, MYOF,
AP2A1, PPP3CA, TBC1D5, UBR1, HDLBP, TUBA1C, NR5A2, ANKRD28, HSPA5, MEGF9, GCNT2, NOLC1, ELMO1, LCORL, MAX, DOCK10, FIGN, GALNT10, SPPL3, MAP1B, RALGAPB, PFKFB3, GULP1, EHMT1, SPOP,
PLEKHA5, REST, ALDH3A1, NRF1, KANTR, RALGAPA1, HNRNPK, EMC10, IGF2R, NRDC, ELOF1, OPA3, ARHGAP5, UROS, MTDH, CCNG1, SRPK1, SETX, UPF2, PDGFD, CMIP, ABL2, FLII, TRPC4AP, TMEM120B,
KIF21A, ZNF148, ZNF281, ZC3H18, RAB7A, SLC16A1, SETD5, PSMD4, PLCB1, RGS17, ATP6V0E1, TANC1, WAC, TRIML2, RC3H2, SLC25A43, SOCS4, TMEM184A, ZNRF3, NBAS, KCTD1, PER2, SCRN1, CTNNA1, NUCKS1,
RPL14, HSPH1, COPS3, MLLT10, TRMT112, KCMF1, SEZ6L2, AKR1B10, CLCN5, SLC35B4, HERC4, PACSIN2, EP300, ARHGAP11A, HIBCH, WDR70, TBC1D14, KRT81, MAP4K4, LRP8, MEIS3, SQSTM1, MICU1, ITFG1, PTEN

Down-regulated or lower (500):
MYO5C, ARL15, HACD1, SLC23A1, SCD, MYO10, CLASRP, MYO19, HGD, TCAF1, PMEPA1, JAK1, NFX1, CCAR1, ROBO1, SEPTIN6, ANXA13, APP, RNF216, PATJ, NQO1, PHGDH, PTPRK, ARHGAP11B, RNF145,
RPS5, CTBP2, CANX, NF1, THRAP3, SLC7A5, ELF2, CUX1, WDFY3, PCDHB16, ITPR2, MAP3K8, TNRC6B, IGF1R, RSRC1, TAF15, SNRNP70, NUDCD3, CLIP2, KDM5A, TM4SF1, CLNS1A, EPS8, HERC1, FLOT2,
CBX5, CDC25C, MARK3, ADGRE5, SLC38A10, HGSNAT, LCLAT1, SCN9A, UNK, FCHSD2, UHRF2, SEL1L3, LUC7L, HDAC8, ATRAID, NT5C3A, DENND1A, RPL15, LGR4, SESTD1, ANKRD44, VASP, FN1, PHF21A, CLIP1,
UBP1, PRKD1, P3H4, PAQR5, ABCC3, ST3GAL2, AGR2, THSD4, VPS13B, DHRS3, HOOK3, CCNY, SPRED1, SLC25A13, CLPTM1, LDLRAD3, HNRNPU, DNAJC11, SLC52A2, SIRT1, AKR1C1, XPO1, SCLT1, ARB2A, PCED1B,
ADAM17, NFATC2IP, LTBP3, MED13, SLC12A2, NF2, MDFIC, RPS19, MRPL13, RPL32, MEGF8, MAN1A2, ST3GAL3, FBXW4, HSPB1, DSTN, LDLR, SHLD1, MSH2, DSCAML1, PCBD2, RPL3, GTF3C2, PITPNB, ADCY9,
AGAP1, KLHL5, SYT17, DSG2, GIGYF2, GPRIN3, PDK4, ACYP2, CDK8, DIP2B, PHLPP2, MTFMT, NRIP1, HSDL2, GMDS, LPGAT1, EFNA5, FOXN2, IQCK, ANAPC5, CENPF, CKAP5, VEZT, PBRM1, GNB5,
IMMP2L, MUSK, RAB11FIP3, SLC38A7, CENPP, FBXL2, STIM1, SSH1, UBE2D3, WASHC4, SMC4, TTC28, CEACAM6, MTUS1, TP63, ARHGAP35, WWOX, SPIDR, CLU, TFDP2, CEP112, PTBP2, MUC5B, ABCC2, KATNBL1,
NLGN4Y, TAOK1, EIF4A1, EZR, NMT1, RPL35, DHX32, KIF11, CSPP1, VTI1A, PARD6B, CEP170, AKT3, NFIB, BAIAP2L1, MTA3, RBM3, PRTG, ANP32B, GPX2, PARN, EIF2S2, SCAF8, ATP2B1, DPY19L1,
SEC22C, ABI2, KIAA1328, PTGR1, GPC6, PCDH9, BRD4, USP53, GPCPD1, ENAH, MSRB3, RPL18, ZKSCAN1, LIMD1, TANGO6, ERRFI1, SRGAP1, TMEM164, FGA, PTK2, GCLC, UNC13B, GPRC5A, TGOLN2, AKAP13,
STK38, CA12, SMAD2, KMT2A, CREB3L2, PRR11, CELSR2, NCEH1, MYO1D, VPS13C, RORA, TENT2, MGAT5, PSMB2, YWHAQ, SCAI, EIF4A3, STIL, ECE1, SYNE2, ACACA, KANK1, UBR4, UGGT2, ABHD2,
EHBP1, LTBP1, FAM222B, SLC2A3, RABGAP1L, GAPVD1, FADS2, RALGPS2, ZNF638, RPL7A, RPL23, RPLP2, WWTR1, SERINC5, GARRE1, KLF5, STXBP5, ANXA11, SPATA7, ZMYM2, SDCCAG8, LRBA, ASPM, CHCHD3, KIAA1958,
CLEC16A, NCOA2, TPR, ATE1, TM4SF20, BAZ1B, AKAP9, FBXL17, SIN3A, MPP3, TCTN3, PPP6R2, KRT19, BCAS3, PTPRG, BTG1, CNTNAP3B, CDC73, GRAMD1A, SRPK2, CPLX2, GINM1, SMG6, TOP2A, KIF18B,
ARHGEF28, BCL11B, USP47, SZRD1, PIK3CB, NOVA1, FGB, MLPH, SUMF1, SOCS6, EIF4B, USPL1, IPO9, BCAR3, KLHL15, PCNA, RPL30, NCOA1, PTPRJ, HMMR, KMT2E, SNX29, GNE, ATP8B1, LAMP2,
TOP6BL, TESC, PSIP1, SSR3, ELOB, MTMR10, TLN1, KIFC3, RHOT1, MAP3K20, ATXN10, DNAJC1, FOXP1, KIAA0319L, FHIT, SLC39A11, GTF2IRD1, FLNB, MYO9A, SLC22A23, RRBP1, LRP10, UBA2, SMG7, MED13L,
PRKCSH, CACNA1D, OSBPL1A, LRCH3, CWF19L1, PPP1R12B, LPAR1, RSPO3, SHANK2, SANBR, ITGB1, LY6E, BRCA2, IL6ST, TMOD3, CALD1, PBK, TGFBR3, GNA12, PRELID1, H2AZ2, FANCL, RARB, CSGALNACT1, PDE10A,
GPATCH8, STARD7, ATP9B, CARS2, BRAF, PRKDC, POC1B, UBE2V2, TUBD1, MORF4L1, RBM6, NOC2L, RARRES1, MATR3, ZNF609, MAML3, SLC25A2, CYFIP1, KIF14, KIAA1549, HJURP, TPM4, HACD3, MYADM, ZBTB20,
FAM107B, AOPEP, H6PD, SPIRE1, VPS13A, AHNAK, RILPL1, TRIM28, PIAS1, SH3PXD2A, NEDD9, LRPPRC, TMTC2, ATP9A, WDR62, PSD3, ATAD2, CMC2, PTPN12, DIS3L2, LRRFIP2, MKI67, SREBF1, HIP1, CYRIB,
UGGT1, RPSA, TMCC1, TRAP1, PGAP1, ETF1, TBC1D16, KLHDC4, CNNM2, BICRAL, DYM, GCLM, TCEA1, TMEM135, PRR12, CNKSR3, USP6NL, PDE4D, CSE1L, SMIM44, RPLP1, RPL29, CDK5RAP2, NUMA1, ITCH,
DCAKD, PCSK5, AMFR, FRYL, CAMK1D, NR4A1, NUP160, FTL, KMT5B, WIPF1, SLC38A2, TLE4, FGD6, SFTPA2, SPC25, SNRNP200, DEAF1, SREBF2, MUC5AC, FBXL20, LLGL2, GNPDA1, DOCK9, CYP24A1, RHPN2,
NSMCE4A, HIBADH, RNF213, PPP1R9A, DDX46, ARID1B, PCYOX1, TM4SF4, IGFBP4, TADA2A, OPHN1, CDC42BPA, PDE8A, PTPN4, SMARCC2, NRP1, NCAPD2, TACC1, PLEKHH2, GLG1, EPB41L2, PPP6R3, PPP1R21, EPHX1, B4GALT4
